Organism: Homo sapiens
Source: Harmonizome dataset CMAP Signatures of Differentially Expressed Genes for Small Molecules
Set type: small molecule perturbation
Association: gene-small molecule associations by differential expression of gene following small molecule perturbation
Measurement: gene expression by microarray

Increased expression (99):
- TNFRSF25 (TNF receptor superfamily member 25)
- NR3C1 (nuclear receptor subfamily 3 group C member 1)
- PTN (pleiotrophin)
- NRL (neural retina leucine zipper)
- FAM182B (family with sequence similarity 182 member B)
- PRB4 (proline rich protein BstNI subfamily 4)
- CCDC7 (coiled-coil domain containing 7)
- HDAC7 (histone deacetylase 7)
- KCNAB1 (potassium voltage-gated channel subfamily A regulatory beta subunit 1)
- MST1L (macrophage stimulating 1 like (pseudogene))
- RPS6KA2 (ribosomal protein S6 kinase A2)
- CDADC1 (cytidine and dCMP deaminase domain containing 1)
- FAM204A (family with sequence similarity 204 member A)
- ZNF821 (zinc finger protein 821)
- FRMD1 (FERM domain containing 1)
- EPHB2 (EPH receptor B2)
- TSC22D4 (TSC22 domain family member 4)
- CRMP1 (collapsin response mediator protein 1)
- STIM1 (stromal interaction molecule 1)
- GPRC5D (G protein-coupled receptor class C group 5 member D)
- LDLRAD4 (low density lipoprotein receptor class A domain containing 4)
- ITGA2B (integrin subunit alpha 2b)
- CCL27 (C-C motif chemokine ligand 27)
- PCM1 (pericentriolar material 1)
- AIM2 (absent in melanoma 2)
- PRKCA (protein kinase C alpha)
- ZNF516 (zinc finger protein 516)
- CHRNA6 (cholinergic receptor nicotinic alpha 6 subunit)
- ZNF589 (zinc finger protein 589)
- KIAA0319L (KIAA0319 like)
- ANAPC13 (anaphase promoting complex subunit 13)
- CALCR (calcitonin receptor)
- DICER1 (dicer 1, ribonuclease III)
- SLCO1C1 (solute carrier organic anion transporter family member 1C1)
- CD3D (CD3 delta subunit of T-cell receptor complex)
- KRT15 (keratin 15)
- RRBP1 (ribosome binding protein 1)
- CLDN11 (claudin 11)
- RASL11B (RAS like family 11 member B)
- MAN2A2 (mannosidase alpha class 2A member 2)
- IFI6 (interferon alpha inducible protein 6)
- C11orf16 (chromosome 11 open reading frame 16)
- SLPI (secretory leukocyte peptidase inhibitor)
- ERO1B (endoplasmic reticulum oxidoreductase 1 beta)
- KDM4B (lysine demethylase 4B)
- CDK14 (cyclin dependent kinase 14)
- XRCC4 (X-ray repair cross complementing 4)
- ZNF3 (zinc finger protein 3)
- CD53 (CD53 molecule)
- NCAPH2 (non-SMC condensin II complex subunit H2)
- URB2 (URB2 ribosome biogenesis homolog)
- PTPN11 (protein tyrosine phosphatase non-receptor type 11)
- HCN2 (hyperpolarization activated cyclic nucleotide gated potassium and sodium channel 2)
- IQSEC2 (IQ motif and Sec7 domain ArfGEF 2)
- SEMA4F (ssemaphorin 4F)
- NF1 (neurofibromin 1)
- NFKB2 (nuclear factor kappa B subunit 2)
- NCBP1 (nuclear cap binding protein subunit 1)
- ZDHHC8BP (ZDHHC8B, pseudogene)
- TMEM212 (transmembrane protein 212)
- AP5Z1 (adaptor related protein complex 5 subunit zeta 1)
- ICA1 (islet cell autoantigen 1)
- L3MBTL1 (L3MBTL histone methyl-lysine binding protein 1)
- PML (PML nuclear body scaffold)
- MEF2D (myocyte enhancer factor 2D)
- LRRC14 (leucine rich repeat containing 14)
- PEX3 (peroxisomal biogenesis factor 3)
- HYMAI (hydatidiform mole associated and imprinted)
- DMBT1 (deleted in malignant brain tumors 1)
- IGFBP3 (insulin like growth factor binding protein 3)
- SLC12A6 (solute carrier family 12 member 6)
- PHLPP2 (PH domain and leucine rich repeat protein phosphatase 2)
- S100A7 (S100 calcium binding protein A7)
- GPR22 (G protein-coupled receptor 22)
- PAIP2B (poly(A) binding protein interacting protein 2B)
- F12 (coagulation factor XII)
- CRHR2 (corticotropin releasing hormone receptor 2)
- MAGEA5P (MAGE family member A5, pseudogene)
- PDE1C (phosphodiesterase 1C)
- KHDRBS3 (KH RNA binding domain containing, signal transduction associated 3)
- MPPE1 (metallophosphoesterase 1)
- RS1 (retinoschisin 1)
- CD47 (CD47 molecule)
- PDE10A (phosphodiesterase 10A)
- SEMA4G (semaphorin 4G)
- CDC42EP3 (CDC42 effector protein 3)
- SDS (serine dehydratase)
- CCRL2 (C-C motif chemokine receptor like 2)
- GJB3 (gap junction protein beta 3)
- CCDC87 (coiled-coil domain containing 87)
- STARD3 (StAR related lipid transfer domain containing 3)
- MAP4 (microtubule associated protein 4)
- ATP2A1 (ATPase sarcoplasmic/endoplasmic reticulum Ca2+ transporting 1)
- GSTT4 (glutathione S-transferase theta 4)
- RORA (RAR related orphan receptor A)
- MBTD1 (mbt domain containing 1)
- CIB2 (calcium and integrin binding family member 2)
- INE1 (inactivation escape 1)
- NFIB (nuclear factor I B)

Decreased expression (97):
NOS1AP, NPIPB3, SDC3, VEGFC, CNKSR1, H1-5, IRF1, SLC5A5, ARHGEF6, TMEM158, ACTL8, CBX8, MACF1, ATAD5, H2BC17, AGMAT, TSGA10, SH2D4A, KLHL25, STEAP1, ODAD2, INKA2, RPGR, KLF2, TNFSF9,
SERPINE2, CST6, C10orf95, SLC25A21, SLC20A2, SCN1B, DRC9, SLC25A23, OSGIN1, CPSF7, TMEM209, H4C4, ALPK1, KLRG1, PITX2, NOL6, FOSL1, EFNA3, FRS2, PPP6R2, RLN1, ZNF446, MRPS18C, OVGP1, STEAP4,
DPY19L1P1, ZNF85, LRP3, BST2, FAABTP, C22orf46P, SAMHD1, GLCE, HSD17B14, GUCY1B2, ZNF254, GDPD5, TAB1, PCDHB13, IRF2BP1, NAA80, GPR143, KPNA5, CAPN5, FOXN2, SLC12A9, KANSL1L, ACTG2, ZNF701, PDE8B,
CLSPN, KCNK12, RASSF8, PLCG1, XRCC3, COQ8B, MAP3K1, PSG4, TBC1D17, PALS2, SOAT2, LIN7B, RWDD3, PIK3R2, ARHGEF17, MUM1, SMARCD1, RHOBTB2, RFTN1, HOXC5, CIDEC, FBXL6

Set: dimenhydrinate-5450
